# BRD-K04108962

Organism: Homo sapiens
Source: Harmonizome dataset LINCS L1000 CMAP Chemical Perturbation Consensus Signatures
Set type: small molecule perturbation
Association: gene-small molecule associations by differential expression of gene following small molecule perturbation
Measurement: gene expression by L1000 assay

Increased expression (237):
UNG, MUC3A, TACO1, SSTR3, KIAA1614, NAT8B, KHK, TH, TMEM53, DEGS1, AOAH, PSME2, MATK, CYP17A1, NPFFR1, DSTYK, INSL3, TTC38, POP4, ELP6, SLC6A12, MRPS15, ADAP2, DBF4B, TCP11,
ASPA, LEPROT, NYX, ZP2, SLC25A23, TPMT, MAP2K7, NDUFA9, WDR76, LOC283683, BRME1, PIWIL2, PCDHA10, GIPC2, PRKACG, ABCB9, WNT7A, OXCT2, ZMYM1, MMP10, ACE2, RNF43, ADRB2, ATPAF2, TSKS,
DEFA5, ANKRD2, XPNPEP2, ACTL7A, RPUSD2, SHCBP1, ADAM30, CKAP2, FKBP8, SREK1IP1, LRRC37A3, INTS7, CCNJL, CYTH4, KCNK10, ZNF35, OR10J1, RPS6KA1, CEACAM3, FABP6, ZNF611, YARS2, AP2M1, KCNMB2, CCDC134,
LINC02249, SNX29, TNFSF10, TXN2, MFSD11, PRKACA, ACOT8, RNF122, HOXD13, RBM8A, CCIN, ETV7, ERGIC2, NUP88, PGM5, SLCO3A1, VCAM1, GLYAT, SHARPIN, TM7SF3, IFNAR1, GALNT8, INHA, S1PR2, FOLR3,
SLC17A1, PART1, SLC22A11, MYO1F, SULT1B1, SNCG, HAGH, GTF2H3, GPR157, KIR2DL1, PIN1, PAFAH2, OPRD1, E2F4, CPNE6, REG3A, DENND3, ALLC, IFNW1, SUOX, LARS1, SLC8A1, PSMC5, PRLH, COX16,
ESR2, BIRC5, MVK, TOP3A, OR3A3, GGTLC1, VENTX, CTSW, ABHD10, DOHH, PRDM14, SMCP, CCDC9, ALDH9A1, MRPL2, LIM2, DPEP1, MRPL41, RASSF1, TEX264, POGLUT1, PGK2, PCDHGC3, IGF2BP1, SLC22A8,
FZD9, SLC5A12, INPP5B, PPT1, POLR1B, PFDN6, MOB3B, RPGRIP1, OTULINL, GIPR, GET3, RNF125, NDUFS6, DCXR, UBQLN4, ASF1B, CRYBB1, VPS33A, PDHA2, ORC1, TYROBP, GATC, CYP21A2, SPAM1, SLC25A10,
FBXO24, TIMM17B, DNAJC8, ARVCF, IL18BP, KIAA0319L, DGCR6L, GUSBP3, ALPK1, SERPINB7, SENP5, SLC2A4, MAPK11, CEND1, TSSK2, RAB4B, HOXA4, ARMC8, TUSC2, ABCA8, ARHGAP28, HCFC2, H2AC18, CCDC57, EIF2B3,
CCR3, CHEK2, CASP6, JPH2, EBI3, HCK, NUP42, CRYBB2P1, CLSPN, RWDD1, RIMS2, EPHA5, PPP1R14D, L1TD1, TAOK1, CRYBB2, NUBP2, ALG3, LGALS9, SFI1, APOL5, TSHZ2, ZMPSTE24, TIMM50, SYP,
NDUFS7, HAPLN2, SPATA6, AMACR, NBR2, GFOD1, RANBP6, MYDGF, NEK2, FOXH1, HSDL2, NUSAP1

Decreased expression (196):
SERTAD3, UGP2, STK24, OXSR1, TRAK1, PDIA5, SERTAD2, BHLHE40, AKR1B10, PDXDC1, DDIT4, GORASP1, SEC24B, SPATS2L, SMAD7, USP20, ARHGEF2, MSX1, TXNRD1, TFG, DUSP2, ID1, TMBIM1, PDE4DIP, SLC29A2,
NOTCH3, PAPSS1, MUC5AC, EMP1, CCDC92, LRBA, TMEM43, JAG1, ASPH, SCCPDH, MYH10, MAEA, TRAF3, PGD, RPS20, PPP2CB, ZNF783, PDCD6IP, PFKP, XBP1, MUC5B, PLK3, GRB10, GOLGA4, EIF1B,
ENC1, SCAPER, SEPTIN11, SLC9D1, GFPT1, DOCK1, RHOF, WAC, SEC23IP, MAVS, SKI, HTRA2, CUL4A, IER5, DOK4, ATP2B1, IQCK, PJA1, GIGYF2, CEBPB, DNAJC10, SYNE3, F13A1, PER1, ADCY2,
ANKRD17, DAAM2, CRIP1, EFNB3, CDA, WDR19, KHNYN, EP400, WDR1, SLC2A3, DUSP5, RSRC2, AKAP9, ZC3H7A, RPL36AL, DSG2, SORBS2, PRKDC, SIK3, PCBP1, FNDC3A, UPF3A, EIF2S2, NCOA1, STK25,
ELL, MCF2L, PLEKHA6, CAMSAP1, KALRN, GTF3C3, MBOAT2, NXF2, FOSL2, MLLT10, PLEC, TASOR2, PSCA, HDAC4, SAP30, NFATC1, TRPV2, GARRE1, TBC1D1, LRRC32, DNASE1L1, PALLD, EIF6, NPAS3, DLX5,
LEF1, SERPINB5, XPC, OLFML2B, E2F5, KATNIP, ELOVL2, FMOD, FN1, GLRX, RIPK2, P4HA2, INPP1, MEN1, NPIPA1, SMURF1, LINC01963, PPME1, STC2, CPD, NKTR, SLPI, TMEM127, TBX2, HNRNPDL,
ZBTB43, MYO10, DENND5A, MFSD6, UPF1, CCR7, ETFA, ARMCX3, KLF9, SETD5, AGR2, AHNAK, AKR1C1, ANO1, TSC22D3, SETBP1, BLTP1, HTATIP2, EPHB6, BAG2, BCAR3, RASGRP1, GAB2, PMP22, CASK,
COCH, SLC2A1, ABCC1, FBXL14, POFUT2, COL5A1, ALX1, MED17, NCOR2, RFX3, ABAT, PSMB4, HGD, ZNF282, LRIG1, BBS1, ACVR2B, C11orf24, F5, POLR3D, NAB2
